Organism: Homo sapiens
Source: Harmonizome dataset Carcinogenome Chemical Perturbation Carcinogenicity Signatures
Set type: small molecule perturbation
Association: gene-small molecule perturbation associations by differential expression of gene following small molecule perturbation
Measurement: gene expression by L1000 assay

Increased expression (39):
CYCS, UBQLN2, C2CD2, ABCC5, INPP4B, LCN2, PRR15L, BACE2, GATA3, RRS1, OXCT1, CHMP6, TIAM1, CHN1, SHB, TRAM2, BTK, HLA-DRA, CTSL, VGLL4, RAB31, GPATCH8, DIPK1A, ZNF318, PSMB8,
DCUN1D4, ARID4B, SKIC2, SCG2, SOBP, TRIM13, TSKU, CAPN1, MIDEAS, MEIS2, PLEKHJ1, CREG1, EDN1, ENOX1

Decreased expression (31):
- CCNB1 (cyclin B1)
- KDM3A (lysine demethylase 3A)
- SLC7A5 (solute carrier family 7 member 5)
- NGRN (neugrin, neurite outgrowth associated)
- SPAG4 (sperm associated antigen 4)
- DERA (deoxyribose-phosphate aldolase)
- ITGB1BP1 (integrin subunit beta 1 binding protein 1)
- CHIC2 (cysteine rich hydrophobic domain 2)
- SUPV3L1 (Suv3 like RNA helicase)
- ZMIZ1 (zinc finger MIZ-type containing 1)
- ADI1 (acireductone dioxygenase 1)
- PCNA (proliferating cell nuclear antigen)
- PSMF1 (proteasome inhibitor subunit 1)
- XPO7 (exportin 7)
- RAD51C (RAD51 paralog C)
- FIS1 (fission, mitochondrial 1)
- GOLT1B (golgi transport 1B)
- STX8 (syntaxin 8)
- EGLN1 (egl-9 family hypoxia inducible factor 1)
- FOS (Fos proto-oncogene, AP-1 transcription factor subunit)
- DNAJC3 (DnaJ heat shock protein family (Hsp40) member C3)
- HEATR1 (HEAT repeat containing 1)
- MARCHF8 (membrane associated ring-CH-type finger 8)
- XIAP (X-linked inhibitor of apoptosis)
- ZNF586 (zinc finger protein 586)
- GZMH (granzyme H)
- TSEN2 (tRNA splicing endonuclease subunit 2)
- FAT1 (FAT atypical cadherin 1)
- RBBP9 (RB binding protein 9, serine hydrolase)
- IL18RAP (interleukin 18 receptor accessory protein)
- NKG7 (natural killer cell granule protein 7)

Set: CRCGN011_HEPG2_24H:A16
m-phenylenediamine.2hcl 5.0 um perturbation at 24 h in HEPG2 (Carcinogenome)
